# LJP006 LNCAP 24H-radicicol-0.37

Organism: Homo sapiens
Source: Enrichr library LINCS L1000 Chem Pert
Set type: genes differentially expressed after treatment with a drug or compound
Resource: https://clue.io/

Up-regulated or higher (53):
ABCC5 ADM ATP1B1 ATP9A AZU1 BAMBI CD36 CDKN1A COL4A5 COLEC12 CPM CTSG CTSH DAPK1 DDX42 DRAM1 ECM1 GCNT3 GDF15 GNAS GOLM1 GPX1 GUSBP3 GYG2 LAPTM4B
LGALS8 LYPD1 MME MYL9 NXN PBX1 PCK1 PIK3R3 PLBD1 PRG2 RASSF2 RNASE1 SCARB2 SELENBP1 SELENOP SESN1 SLC16A1 SST STON1 TENT5A TF TFAP2A TNFAIP8 TXNIP XIST
ZFP36L1 ZNF512B ZNF91

Down-regulated or lower (119):
- AKR1B1 (aldo-keto reductase family 1 member B)
- AKT3 (AKT serine/threonine kinase 3)
- APOBEC3B (apolipoprotein B mRNA editing enzyme catalytic subunit 3B)
- ASF1B (anti-silencing function 1B histone chaperone)
- ASPM (assembly factor for spindle microtubules)
- ATAD2 (ATPase family AAA domain containing 2)
- AURKB (aurora kinase B)
- BACE2 (beta-secretase 2)
- BIRC5 (baculoviral IAP repeat containing 5)
- BUB1 (BUB1 mitotic checkpoint serine/threonine kinase)
- CCNA2 (cyclin A2)
- CCNB2 (cyclin B2)
- CD8A (CD8 subunit alpha)
- CDC20 (cell division cycle 20)
- CDC25B (cell division cycle 25B)
- CDCA4 (cell division cycle associated 4)
- CDK1 (cyclin dependent kinase 1)
- CDK2 (cyclin dependent kinase 2)
- CDKN3 (cyclin dependent kinase inhibitor 3)
- CENPA (centromere protein A)
- CENPE (centromere protein E)
- CENPF (centromere protein F)
- CENPU (centromere protein U)
- CEP55 (centrosomal protein 55)
- CKAP2 (cytoskeleton associated protein 2)
- COL14A1 (collagen type XIV alpha 1 chain)
- CX3CR1 (C-X3-C motif chemokine receptor 1)
- CXCL1 (C-X-C motif chemokine ligand 1)
- CXCL3 (C-X-C motif chemokine ligand 3)
- CXCL5 (C-X-C motif chemokine ligand 5)
- DBF4 (DBF4-CDC7 kinase regulatory subunit)
- DCK (deoxycytidine kinase)
- DLGAP5 (DLG associated protein 5)
- DOCK4 (dedicator of cytokinesis 4)
- ECT2 (epithelial cell transforming 2)
- EFEMP1 (EGF-like fibulin extracellular matrix protein 1)
- EZH2 (enhancer of zeste 2 polycomb repressive complex 2 subunit)
- F3 (coagulation factor III, tissue factor)
- FANCI (FA complementation group I)
- FEN1 (flap structure-specific endonuclease 1)
- FOXM1 (forkhead box M1)
- GINS2 (GINS complex subunit 2)
- H2AX (H2A.X variant histone)
- H4C3 (H4 clustered histone 3)
- HMGB2 (high mobility group box 2)
- HMMR (hyaluronan mediated motility receptor)
- IGFBP4 (insulin like growth factor binding protein 4)
- IGKC (immunoglobulin kappa constant)
- IGL (immunoglobulin lambda locus)
- INSIG1 (insulin induced gene 1)
- KIF11 (kinesin family member 11)
- KIF15 (kinesin family member 15)
- KIF18B (kinesin family member 18B)
- KIF20A (kinesin family member 20A)
- KIF23 (kinesin family member 23)
- KIF4A (kinesin family member 4A)
- LBR (lamin B receptor)
- LIG1 (DNA ligase 1)
- LMNB1 (lamin B1)
- MAD2L1 (mitotic arrest deficient 2 like 1)
- MAGEA3 (MAGE family member A3)
- MCM7 (minichromosome maintenance complex component 7)
- MELK (maternal embryonic leucine zipper kinase)
- MGP (matrix Gla protein)
- MKI67 (marker of proliferation Ki-67)
- MYBL1 (MYB proto-oncogene like 1)
- NAV2 (neuron navigator 2)
- NCAPG (non-SMC condensin I complex subunit G)
- NCAPG2 (non-SMC condensin II complex subunit G2)
- NDC80 (NDC80 kinetochore complex component)
- NEK2 (NIMA related kinase 2)
- NEMP1 (nuclear envelope integral membrane protein 1)
- NFIB (nuclear factor I B)
- NUCKS1 (nuclear casein kinase and cyclin dependent kinase substrate 1)
- NUSAP1 (nucleolar and spindle associated protein 1)
- PAN2 (poly(A) specific ribonuclease subunit PAN2)
- PBK (PDZ binding kinase)
- PCLAF (PCNA clamp associated factor)
- PLAUR (plasminogen activator, urokinase receptor)
- PLK1 (polo like kinase 1)
- PRAME (PRAME nuclear receptor transcriptional regulator)
- PRC1 (protein regulator of cytokinesis 1)
- PTGER4 (prostaglandin E receptor 4)
- PTTG1 (PTTG1 regulator of sister chromatid separation, securin)
- RACGAP1 (Rac GTPase activating protein 1)
- RARRES1 (retinoic acid receptor responder 1)
- RFC2 (replication factor C subunit 2)
- RFC3 (replication factor C subunit 3)
- RFC4 (replication factor C subunit 4)
- RFC5 (replication factor C subunit 5)
- RNASEH2A (ribonuclease H2 subunit A)
- RPA3 (replication protein A3)
- RRM2 (ribonucleotide reductase regulatory subunit M2)
- SERPINA3 (serpin family A member 3)
- SMC2 (structural maintenance of chromosomes 2)
- SMC4 (structural maintenance of chromosomes 4)
- SPC25 (SPC25 component of NDC80 kinetochore complex)
- STMN1 (stathmin 1)
- SUV39H1 (SUV39H1 histone lysine methyltransferase)
- TACC3 (transforming acidic coiled-coil containing protein 3)
- TBC1D31 (TBC1 domain family member 31)
- TFPI2 (tissue factor pathway inhibitor 2)
- TMEM47 (transmembrane protein 47)
- TMPO (thymopoietin)
- TNFAIP6 (TNF alpha induced protein 6)
- TOP2A (DNA topoisomerase II alpha)
- TPX2 (TPX2 microtubule nucleation factor)
- TRIP13 (thyroid hormone receptor interactor 13)
- TRMT5 (tRNA methyltransferase 5)
- TTK (TTK protein kinase)
- TYMS (thymidylate synthetase)
- UBE2C (ubiquitin conjugating enzyme E2 C)
- UBE2S (ubiquitin conjugating enzyme E2 S)
- UBR7 (ubiquitin protein ligase E3 component n-recognin 7)
- VRK1 (VRK serine/threonine kinase 1)
- YKT6 (YKT6 vesicular SNARE protein)
- ZBTB18 (zinc finger and BTB domain containing 18)
- ZWILCH (zwilch kinetochore protein)
- ZWINT (ZW10 interacting kinetochore protein)
